LB-100_Hs 766T
Homo sapiens, Harmonizome dataset Tahoe Therapeutics Tahoe 100M Perturbation Atlas

LB-100 perturbation in Hs 766T cell line (Tahoe Therapeutics)

Set type: drug perturbation
Association: gene-drug perturbation associations by differential expression of gene following drug perturbation
Measurement: gene expression by RNA-seq

Increased expression (100):
CD55, TIMP3, LMO7, PALM2AKAP2, PDE4D, SLC35F3, LDHA, PDLIM5, IL1RAPL1, ST3GAL6, FTH1, CD44, EXT1, SULF2, B2M, RASAL2, HSP90AA1, TPT1, MACF1, LAMC2, HLA-B, SAMD9, PRSS23, HMGA2, BCAR3,
IFITM1, AMOTL1, ALCAM, PHLDB2, PALLD, RPS8, HERC4, ANO1, TMSB10, PARP14, IFI6, KLF5, PODXL, ANXA2, LRRFIP1, ITGB4, AKAP13, IFITM3, HLA-E, RALY, RNF217, GNB1, IFI44L, ATP1B1, MTSS1,
RPLP1, ACTN4, EFNA5, SQSTM1, KCNMA1, PLS3, YWHAB, HSPG2, INTS6, SVIL, FTL, RABGAP1L, SP100, KLF6, MTAP, FAM107B, ZSWIM6, AOPEP, RPS3, EIF3A, RPS4X, CALB1, ENO1, TBC1D8, MECOM,
EIF4G3, MPRIP, EGFR, RPL35A, HDAC9, ABL2, RAD51B, THSD4, IFI27, NHS, RPL31, KIAA1671, RPL26, VCL, PLXNA2, MKI67, ECE1, YWHAE, UTRN, BZW1, TJP1, KCNK1, RACK1, FOXP1, CSMD2

Decreased expression (100):
NDRG1, NAMPT, MEF2A, GOLGA4, KMT2E, CUL4B, RBM39, ITCH, ANLN, MYOF, GPRC5A, RPS2, SUCO, ESYT2, KDM6A, CEMIP, MINDY2, ARRDC3, ZNF292, PDK3, TRIO, CANX, CBFA2T2, ARFGEF2, EFHD2,
SPAG9, KTN1, OGA, DHRS3, TNFRSF10D, RAB6A, COG5, KDM3A, ERC2, FNIP1, PPFIBP1, CTNND1, XPO1, POTEF, ACBD3, GPCPD1, ARL6IP1, TPX2, YBX3, CLTC, KIF16B, COG6, DPM1, AKAP9, BZW2,
DSTN, COPA, RICTOR, ERO1A, RLF, SKIC3, POLR2A, NPEPPS, SLC5A3, METTL15, SRP54, YAP1, RNF145, SBF2, LUC7L3, RNF19B, KIAA1217, MARCHF6, PLEKHA1, HERC3, HSP90B1, GATA6, COPB1, MSN, SMG1,
BRWD3, MYH9, YWHAZ, PCCA, KDM7A, CTNNA1, FHIP1A, RIN2, NUP58, MORF4L2, PIK3C2A, ZFC3H1, ARID4B, ZMYM2, RBPJ, AP3B1, PDLIM1, AP2B1, DENND4C, PNISR, PTEN, TFG, GOLT1B, GARS1, CDC73
